Organism: Mus musculus
Source: Enrichr library Disease Perturbations from GEO
Set type: genes differentially expressed in disease samples or models against controls
Resource: http://www.ncbi.nlm.nih.gov/geo/

Up-regulated or higher (301):
Plpp1, Btbd3, S100a11, Slc6a14, Scgb3a1, Cyp2a5, Fn1, P4hb, Muc1, Arhgef26, Ppp2ca, Ddx3x, Ppic, Col6a3, Dusp6, Postn, Chia1, 3930401B19Rik, Csde1, Iigp1, Serpinb6b, Selenop, Sparc, Lsm14a, Sema3c,
Sumo2, Cst3, GM19974, H2-Ea, LOC100503721, Glul, Gpx3, Hey1, Hpcal1, Calcrl, Clic5, Laptm4a, 1200015M12Rik, 6230424C14Rik, Ifitm2, Tmsb4x, Adgrl4, Eif4a1, Abca1, Rab7, Serping1, C1qc, C1s1, Txn1, Bsg,
Inmt, Wwtr1, Hipk3, Niban2, Morf4l2, Sptbn1, Ndfip1, Acvr2b, Serpina3g, Atp5mj, Tmt1a, Gsn, Hspb1, Egr1, Usp46, Hlf, Pakap, Fmo2, Scube2, Ubl3, Jcad, Cd34, Fos, Ephx1, Capns1,
Gm6402, Aqp5, Tek, 2210419D22Rik, Ltbp4, Scn7a, Tspan2, E430024C06RIK, C3, Itm2c, Gsk3a, Crim1, Tspan12, H2-D1, Rhob, Sftpa1, Nrp1, Higd1c, Npnt, Tspan4, Timp3, Ccl5, Hsd11b1, Gdi2, Rpl11,
Sh3pxd2a, Irgm2, Nhsl3, Col1a2, Ccn5, Ces1d, Gvin1, Skp1, Prdx6, Pkd1, Gstt1, Actb, Cavin2, C4b, Cd74, Tjp1, Cemip2, Cry1, Phldb2, Cav1, Tspan13, Ccl8, Sparcl1, Rpl31-ps17, Ddx5,
Tgtp1, Fam162b, Krt7, Ivns1abp, Gm5526, Myl12b, Antxr2, Dennd5a, Fbln5, Pdia3, Tnxb, Morf4l1-ps1, Ifitm1, Lrrc8b, Sat1, Spon1, Sptan1, Lmo7, Mgp, Adh1, Casd1, Elovl5, Vmp1, C1qb, Dynlt3,
Lyve1, Slc43a3, Tsc22d3, Gbp7, Gbp2, Xdh, F2r, Pkd2, Scd2, Abca8a, AU020206, Xbp1, Gbp3, Mcf2l, Gucy1b1, Bgn, Txnip, Ccn2, Mmp2, Gbp2b, Hmgn2-ps1, Serinc3, Laptm4b, Ldb2, Pdpn,
Ctla2a, LOC100048499, Rhoa, Gm19579, H2-Ab1, Rgcc, Reg3g, Bpifa1, H2-Eb1, Tff1, GM19558, Morf4l1, Gbp10, Pkp4, Thbd, Plk2, Hpgd, Tppp3, Itm2b, Sh3bgrl, Tmt1a2, Hbb-b1, Atp11a, Hilpda, Ldha,
Clec3b, Lrrc58, Calm1, Crispld2, Vim, Lrat, Nrep, Cd99, Rpl22l1, Scn3b, C1qa, Serpinh1, Cldn18, H2-T23, Csf1r, Sumo1, Per2, Gm13430, Zbtb16, Dusp1, H2-T22, Anxa1, Tuba1a, Mfap1a, 1700052M09Rik,
Mpeg1, Lgals1, Gng11, Igtp, Gpc3, Slc12a2, Ptma, Pde5a, H2-Aa, Tcf21, B2m, Prex2, Tmt1a3, Clic4, Wars1, Scarb2, Ankrd13a, Col4a2, Aldh1a1, Uqcrb, Ywhaz, H2-K1, Lepr, Fdx1, Psap,
Bicc1, AW112010, Hnrnph2, Fhl1, Gm13363, Mfap4, Myadm, Dpysl2, Clec1a, Dpt, Smarca2, Klf9, Zfp386, Tns3, Cdc42bpg, Psmb9, Hspa8, Nptn, Rpl14, Grn, Gsta3, Myo1b, Hmcn1, Myh14, Prrg3,
Ifi47, Lyz2, Fat1, Sox18, Mxra8, Ear2, Lcn2, Tgm2, Ptprm, Tcl1b3, Lamp1, Ifitm3, Rpl34, Tns1, Tcn2, Ehd4, Myd88, Fmo1, Myl12a, Marcks, H2-Q7, Spint2, Pcolce2, Anp32b, Rpl7,
Cav2

Down-regulated or lower (299):
Dcxr, Pisd-ps1, Rps27rt, A130040M12Rik, Rps23, Tcp11l2, Arid1a, Clu, Atp5f1e, Upk3b, Rabac1, Dbi, Saraf, Ace, Rpl13, Rps5, Gm10335, Septin4, Actg1, Ltb, Myh6, Errfi1, Arl3, Cpm, Gm10268,
Atp2a2, Hbb-b2, Cyba, Ms4a1, Loxl1, Rpsa, Rps21, Por, Rnase4, Ankrd1, H2ac18, Hp, Igkv8-30, Msmo1, Cd9, Rpl41, Pf4, Rgs2, Retnla, Rack1, Hc, Tma7, Thy1, Ptprc, Pptc7,
Cd22, Rps24, Lpcat1, Fam193b, Rpl28, Bex2, Rps29, Crlf3, Pmp22, Adgre5, Tnnt2, Arhgdib, Itgb2, Rpl18, S100a8, Sfi1, Rplp2, Siglecg, Trf, Rpl27, LOC381765, Shisa5, Mid1ip1, Rtl8a, Prr13,
Tmcc2, Fendrr, Ppbp, Nppa, Pltp, Fabp5, Sell, Srebf1, Hspd1, BC094435, Scgb3a2, Ctse, Cdh5, Rpl36, Cxcl12, Myl4, Chchd10, Rpl18a, Rps8, GM3601, Rpl8, Polr3e, Rplp1, Ager, Serpina1c,
Eif3f, Rpl7a, Elof1, Abca3, Csrp1, Hdc, Klhl5, Mthfd1, S1pr1, Iglc3, Oaz1-ps, Rpl9, Bank1, Rpl4, Rpl17-ps10, Fau, Dbp, Rps28, Mapk3, Igh-VJ558, Cbfb, Sap18b, Grk2, Rps19, Cd52,
Hamp, Gstm1, Gm16374, Cd79b, Pisd-ps3, Rps18, Tnnc1, Zc3hav1, Cldn5, Ptpn6, Bri3, Ctsd, Rnf167, Rps14, Tmem176b, Gm8225, Avpi1, Srsf5, Crip1, Fcmr, Wfdc2, Sema3g, Ramp2, Gapdh, Serpina1a,
Stard10, Nrgn, Hmgcs1, Mup7, Cd81, Lyz1, BC005624, Rpl39, Kdr, Scd1, 5330406M23Rik, Stk10, Alas2, Rps7, Gpsm3, Cox6c, Eef1a1, Rps16-ps2, Dgka, Sftpc, Entrep1, Ms4a6b, Taldo1, Oaz1, Tuba1b,
Rpl5, Pou2af1, Lbr, Emp2, Olfml3, Ppp1ca, Nr1d1, Gimap3, Rps9, Rps3a1, Rpl37a, Arln, Sln, Hopx, Fkbp8, Ca4, Limd2, Fasn, Inppl1, Dazap2, Myl7, Slc39a8, Rpl36al, Rpl36a, Chchd2, Rpl27a,
Baiap2l1, Cpsf1, Cebpa, Tmsb10, Prrc2b, Prss8, Cap1, Ly6c1, Krt80, Eef1b2, Jchain, LOC630855, Smpdl3a, Ndufv3, S100g, Uqcrh, Rpl19, Iglc2, Lrg1, Klf4, Acot7, Blnk, Slc44a2, Icam2, Hvcn1, Cat,
Rps10, Smad6, Mzb1, Rpl12, Tbc1d10c, Cd3d, Pon1, Rps11, Apoc1, Pdgfrb, Cytip, Klf2, Ppp2r1a, Ap1m1, Foxa1, Egflam, Fxyd5, Myl9, Rpl6, Gimap8, S1pr3, Sftpb, Sash3, Kxd1, Akap12,
Swap70, Igkv6-23, Cln5, Efemp1, Chil3, Rpl32, Rps18-ps6, Elovl1, Igfbp6, Trav9d-3, Ldhb, Rpl14-ps1, Plvap, Gnb2, Gyg1, Hacd3, Myo1g, Slc3a2, Gstm2, Rpl17, Erdr1x, Egfl7, Cd19, Rpl23a, Cd79a,
Idi1, Ypel3, Rps15, Dpep1, Cyp2s1, Coro1a, Alb, Btg1, Anxa5, S100a9, Rplp0, Cyp1a1, Hba-a2, Cxcl15, Lbh, Tns2, Ly6a, Mb, Actc1, Gm4076, Dcaf11, Tnni3

Set: SCID - Severe combined immunodeficiency C0085110 mouse GSE3414 sample 201
Study: GSE3414
